# MGS1270 Murine heart age4wk v age1wk GSE38754

Organism: Mus musculus
Source: Enrichr library SysMyo Muscle Gene Sets
Set type: genes differentially expressed in disease samples or models against controls
Resource: http://sys-myo.rhcloud.com/

Down-regulated or lower (137):
Abracl, Adam19, Aldh1a2, Aldh1b1, Aoc3, Armcx2, Armcx4, Bex1, Bex3, Bhlhb9, Capn6, Ccn4, Ccnb1, Ccnjl, Cd1d1, Cdk2, Cdk4, Cemip2, Cfap20, Chsy1, Cited1, Ckap4, Cks1b, Cldn5, Cnn3,
Col18a1, Col1a1, Col1a2, Col5a1, Col5a2, Creb3l1, Csrp1, Csrp2, Cthrc1, Ctxn1, Ddah2, Ddc, Dpysl3, Dstn, Eln, Epb41l3, Ezr, Fam171a1, Fat1, Fbn2, Fn1, Fzd1, Gask1b, Gnai1, Gpc6,
Gprasp2, Grb10, H19, Heph, Hmgn3, Id2, Igf2, Igf2r, Itm2a, Jpt1, Kcne1, Elk3, Kif26b, Klhdc8b, Lamb1, Lgals1, Lhfpl2, Lox, Lpar3, Maged2, Mapre2, Marcksl1, Mcam, Mdk, Mest,
Mfap2, Mical1, Mmp14, Mpzl1, Myh10, Ndn, Nid2, Nipsnap3b, Nrep, Nrk, Nt5dc2, Nts, Pdk3, Phldb2, Plagl1, Podxl2, Postn, Ppic, Prkag2, Prrg3, Ptn, Ptprf, Pxdn, Pygl, Rcn3,
Rhno1, Rhoc, Rrm2, Rtl3, Rtn4, Scd2, Septin11, Sfrp1, Sfrp2, Sh3pxd2b, Slc38a1, Snap91, Snn, Sox12, Sox4, Spats2, Spon2, Tceal9, Tcf21, Tead2, Thbs1, Thbs2, Tmem132a, Tmem255a, Tmem51,
Tmem98, Tnc, Tnni1, Tox3, Tpm2, Tspan6, Tubb5, Upp1, Vash2, Vcan, Wdr6, Zc3hav1l

Study: GSE38754
